Gene set: YL-53
Species: Homo sapiens
Database: Enrichr library LINCS L1000 Chem Pert Consensus Sigs
Set type: genes differentially expressed after treatment with a drug or compound
Resource: https://maayanlab.cloud/sigcom-lincs/#/Download

Up-regulated or higher (248):
MSMO1 NOX4 CYP2A6 SHISAL1 LAMP3 EIF3M SFRP4 SPOCK2 SORBS2 ARL5A MRPS2 NAP1L3 LTF DEGS1 LCN2 NME4 SUB1 CAMP ARG1 ZNF426 RAB23 WT1 DCAF10 CLEC2B ASPN
LY75 TMEM158 CD27 TCIM ALOX5AP ATP2C2 CNN1 TES HMG20B PLXNC1 TRMT11 ST6GAL1 PDZD8 PAEP HMGN4 CYTIP CSRP1 POLR3G SMAD7 ADARB1 INSM1 POGLUT2 CCN1 MDFIC SERPINE2
CDC42EP3 GREM1 DACT1 GALNT11 POU2AF1 STAM UGCG TRAF5 VAMP1 TOX3 GAS2 PLA2G12A FSCN1 TSPYL4 C2CD5 MATK SPAG1 TRIM44 PCP4 BCL2A1 RUNX3 TOPORS DNAJB1 LBH CEACAM1
NDNF SAMSN1 EPB41L4B RGS10 CYP27B1 ASF1A RSF1 ZNF304 SLC44A4 NIP7 TACSTD2 SLC35D1 HSF2 RGS1 PLN PODXL ZBTB20 CEACAM8 PLEKHA5 ESR1 P2RX5 CYP1B1 GBP1 SRGN PLCB4
VPS28 SDC1 CDK4 INHBA CRABP2 CCR2 TRIB2 DIPK1A STAP1 MLPH LSM8 DENND1B ST6GALNAC5 TSEN2 ARMCX2 ZNF140 KCTD12 HAS2 RNF7 HACD1 QPRT RGCC CALCA CALD1 CASP3
ABCG1 TSPAN12 CCND2 SLC22A3 NVL ITGA4 SLC39A8 FHOD3 FBXO11 PDLIM3 TGM2 RASGRP1 EHF FLG CSDE1 ALDH1B1 DDX3Y TGFB1I1 WFDC1 FEZ1 ITGA6 KCNS3 HS2ST1 DEPTOR ARHGDIB
DNTTIP2 CYTL1 RTF1 DIO1 PPM1H RRP8 CEACAM6 THBS1 THAP12 NUPR1 KDM5D CBR4 ITK CARD10 OAT EDNRB SRBD1 RFTN1 MMP7 LSM5 CRISP3 PSMB8 RAB38 GRWD1 QPCT
ZNF551 ATP8A1 SST PLA1A CHAC1 FABP1 MMP12 NFATC3 CCN2 CXCL14 ATF5 TAF7 GALNT6 LRPPRC CYP4F3 FAP RRAS2 IFI44 MICAL2 SNAI2 TAGLN SMTN CDC20 AHNAK2 FABP4
MLLT3 LAMB1 MMP9 LRIF1 CIAPIN1 SLFN12 CALB1 VANGL1 CCDC6 SLCO1B3 RASA2 OGFOD1 TCN1 CD200 LPAR6 ZKSCAN7 TLK1 CADM1 VDR KATNBL1 ACOT13 CRK ZNF586 POSTN MFAP5
BTBD3 GGCT GLS PYCARD OXR1 COL10A1 CAVIN3 QDPR LMOD1 HP TIMM9 OSBPL10 HSD17B6 ACOX2 CA12 ADAM28 CERS6 ZNF302 SFTPB DMD SRPRA DDX60 MFAP3L

Down-regulated or lower (245):
TNFAIP6, AKR1C2, FCGRT, FN1, MAGEA3, PLA2G2A, CPVL, STXBP2, PTGES, PDGFRL, AXL, ANXA5, RNASET2, SYBU, FOXG1, PGD, CILP, DPYSL2, CCN5, IL13RA2, MT1G, ENO1, PADI2, COL1A2, ZNF160,
PRKAR2B, CD9, FABP7, CHMP4A, NOVA1, PI4KA, TMSB15A, VWF, CP, KRT19, F2RL1, FIS1, SDC4, SGCB, POR, KRT18, TTN, FGFR1, CNPY3, CYBB, DNTT, GAS7, TRIOBP, CIDEC, MAP1A,
CSTA, IMPA2, PLAUR, CDK2AP2, CASP2, CLU, GRN, CHP1, FASN, SMOX, TCF4, TLR4, PCDH9, APLNR, MYL1, TWIST1, GLDC, ELOVL5, AKR1C3, BAG3, PTGDS, PEX11A, IGFBP5, CD99, F13A1,
SELENOP, EMP1, RIN2, DEPP1, NOTCH2NLA, BCL6, SPRR3, ABCG2, MME, CALCOCO2, KRT13, TAGLN2, MT1M, MEF2C, UBB, MT1H, IGFBP2, MBOAT7, HSD11B1, ISG15, DLK1, SERPINA5, EFHD1, COL9A3, FADS3,
STC1, AFF1, MAN2B1, S100A10, ENPP2, ITPR3, UCHL1, SCPEP1, CCK, BBIP1, MAOB, PRDX1, LIN7A, MKNK1, HLA-DQA1, HMOX1, HAUS2, PSAP, GABRE, SLN, CYP26B1, CST3, PER2, LGALS3, MT1X,
STEAP1, MLF1, C3, ERGIC3, CFD, AKAP12, IL1R1, ALCAM, ANPEP, ALDH1A1, CLDN7, TKTL1, NR0B1, PTN, MUC4, ANXA11, KRT5, BID, SPARCL1, S100A7, NPTX2, GNB2, MAOA, APOD, PPL,
FBN2, ARF3, IFI27, DLG5, AKR1B10, TMBIM1, FPR1, KLF9, LMO3, MCOLN1, CYB5R3, KRT15, ADIRF, SFRP1, PI3, APOC1, TXNIP, AKR1C1, NINJ1, MAFB, MAGEA4, SHTN1, LDOC1, CLCA1, SERPINB2,
EDN3, FBXW12, EIF5A, TUBB2A, CAST, CDC42, TENT5A, CASP7, ADAMTS1, MYOF, HNRNPL, CXADR, HILPDA, PUF60, TMOD1, FADS1, GLUL, UGT2B15, SLC27A3, MAP4K4, TBX3, ALOX15B, EPN2, MYO5C, GPX3,
DHRS2, FABP5, OPN3, PDGFD, GSN, MYBPC1, SLC26A3, KLHL21, ZNF721, MT2A, RGS5, PXDN, TRIB3, USP11, MAGEA6, FAM110B, UFD1, PIGT, NRGN, ERBB4, MAGEA12, COL6A1, PSMD2, CCDC86, GPRC5A,
CA2, COL6A2, RYR1, THBS4, SLC12A2, TCF7, SDF2L1, RARRES1, ACTN2, ELOVL2, SLC38A1, HOXC6, CHST7, FKBP5, PKIA, BSG, RAB4B, S100A11, CYB5A, TBL2
